# CPC009 HA1E 6H-BRD-K95138506-10.0

Organism: Homo sapiens
Source: Enrichr library LINCS L1000 Chem Pert
Set type: genes differentially expressed after treatment with a drug or compound
Resource: https://clue.io/

Up-regulated or higher (91):
AASS, ABCA4, ABHD4, ADCY2, ADH5, AKAP9, AKR1C3, ALMS1, ANK1, ANXA4, APC2, APOBEC3G, APOC4, ARHGAP19, ARHGAP22, ARHGEF3, ARSD, ASGR2, ASRGL1, ATP6V1E1, BIRC2, BMP7, C5, CASC3, CASKIN2,
CASP1, CAT, CCDC144A, CD300A, CD40, CDC25B, CDKN2D, CEP170, CEP57, CEP76, COLGALT2, CPD, CREB1, CYP1A2, DAPK1, DCAF10, DCAF11, DCK, DECR2, DSP, ELK4, EPS8L2, ERAL1, ERLIN1, ESR1,
FAIM, FBXL12, FBXO9, FLJ42627, FZD7, GHR, GRN, GTF2H3, HDGFL3, IFT122, ITGA8, ITSN2, KDELR2, LIMCH1, LSM14A, MAP4K5, MAPRE3, MARS1, MBNL2, MPC2, NKAPD1, NUP214, PAX4, PLCE1, PLEKHH3,
PLS1, PNMA2, PTK2B, RAP1GAP, RHOV, SIRT3, SLC27A3, STIMATE, TANK, TCOF1, TCP11L1, TLCD3A, USP15, UTP14A, XRCC4, ZC3H7B

Down-regulated or lower (41):
- PTPN1 (protein tyrosine phosphatase non-receptor type 1)
- PSMD9 (proteasome 26S subunit, non-ATPase 9)
- CHIC2 (cysteine rich hydrophobic domain 2)
- DDX3X (DEAD-box helicase 3 X-linked)
- EGFR (epidermal growth factor receptor)
- ZNHIT3 (zinc finger HIT-type containing 3)
- HFE (homeostatic iron regulator)
- CIB2 (calcium and integrin binding family member 2)
- DAXX (death domain associated protein)
- CACNB1 (calcium voltage-gated channel auxiliary subunit beta 1)
- ATP5MJ (ATP synthase membrane subunit j)
- TP53BP1 (tumor protein p53 binding protein 1)
- ATP9A (ATPase phospholipid transporting 9A)
- IL1R1 (interleukin 1 receptor type 1)
- MAPKAPK2 (MAPK activated protein kinase 2)
- ASB1 (ankyrin repeat and SOCS box containing 1)
- RECK (reversion inducing cysteine rich protein with kazal motifs)
- AOX1 (aldehyde oxidase 1)
- ARHGAP25 (Rho GTPase activating protein 25)
- ZNF79 (zinc finger protein 79)
- FUBP1 (far upstream element binding protein 1)
- CNTLN (centlein)
- ZNF783 (zinc finger protein 783)
- DOCK6 (dedicator of cytokinesis 6)
- ADAMTS2 (ADAM metallopeptidase with thrombospondin type 1 motif 2)
- CAPNS1 (calpain small subunit 1)
- TWF2 (twinfilin actin binding protein 2)
- AICDA (activation induced cytidine deaminase)
- ZNHIT6 (zinc finger HIT-type containing 6)
- CACNA1I (calcium voltage-gated channel subunit alpha1 I)
- ATF7IP (activating transcription factor 7 interacting protein)
- EML3 (EMAP like 3)
- DHX38 (DEAH-box helicase 38)
- CENPC (centromere protein C)
- ZNHIT2 (zinc finger HIT-type containing 2)
- AHCYL2 (adenosylhomocysteinase like 2)
- STAT5B (signal transducer and activator of transcription 5B)
- ZNF862 (zinc finger protein 862)
- ERBIN (erbb2 interacting protein)
- OXA1L (OXA1L mitochondrial inner membrane insertase)
- PPWD1 (peptidylprolyl isomerase domain and WD repeat containing 1)
